Set: Roadmap Aorta-Gonad-Mesonephros Bmper Op9 GSE102858 1
Species: Mus musculus
Database: Enrichr library RNAseq Automatic GEO Signatures Mouse
Study: GSE102858
Set type: genes differentially expressed between conditions of a GEO RNA-seq study

Up-regulated or higher (250):
Sesn3, Slc8b1, Lix1l, Metrnl, Mmp14, Sox4, Zfp862-ps, Zbtb10, Pcmtd2, Scpep1, Angptl4, Eln, Crebrf, Spata13, Sertad4, Uvrag, Mxra8, Dpp7, Sox9, Nrep, Adamts12, Slc6a6, Pltp, Usp11, Kif13b,
Mnt, Mmp11, Rin2, Zscan25, Nt5dc2, App, Ranbp9, Col5a2, Pikfyve, Nr4a3, Gulp1, Nr4a2, Arl5b, Mab21l2, Naglu, Dcaf6, Sh3pxd2b, Per1, Rnf150, Spns1, Itm2b, Tanc1, Klf11, Nr4a1, Mbtd1,
Ebf1, Lrrc49, Tcp11l2, Ramp2, Notch2, Aff4, Grina, Dock4, Marcks, Dtx4, Arhgap24, Tmem132a, Kdm6b, Pdgfrb, Zfp354c, Nab2, Slc40a1, Kdm7a, Arhgef10l, Dyrk1a, Egr3, Ptgfrn, Rnf167, Dstyk, Gnptg,
Vgll4, Rxrb, Ssc5d, Sh3pxd2a, Slc25a45, Nck2, Sulf2, Rgs3, Zfp652, Rab3il1, Atf7, Sntb2, Mxd4, Cmtm3, Lamp2, Wls, Fxyd1, Natd1, Tmc6, Plekho2, Lonrf1, Rsbn1, Pik3ip1, Abhd12, Garre1,
Cst3, Mdfi, Txnip, Zfp36l1, Dipk1a, Fmnl3, Rab11fip2, Sh3bp5, Ctns, Bhlhe40, Fdxr, Tnrc6c, Naga, Runx1, Pink1, Zfp46, Gadd45a, Ifi30, Jmjd1c, Pdgfra, Trp53inp1, Zfta, Lpin1, Slc27a1, Nlrp10,
Plekhm2, Hexa, Ralgds, Ctnnb1, Arsa, Hrc, Cyth3, Mmp2, Klhl24, Tcn2, Hdac5, Clmp, Zfp423, Smg6, Zfp521, Smox, Rab2b, Enpp1, Acvr1, Nupr1, Maf, Ctsb, Gxylt2, Ccdc80, Itm2c,
Ddah2, Eya1, Pkd1, Cirbp, Hbp1, Lrrn4cl, Bcl2l11, Sh3bp2, Hes1, Pcdhgc3, Akap13, Fbln7, Amdhd2, Postn, Calcoco1, Ggact, Matn2, Mims2, Smad5, Atf2, Atf3, Porcn, Kdm4b, Uap1l1, Tgfb3,
Retreg2, Ccser2, Pcdhb17, Aff3, Mcrip1, Ypel2, Nid2, Jmy, Ptpn1, Plekhf1, Colec12, Agrn, Fbxo32, Kdm5b, Sbk1, Pik3r3, Pakap, Foxp4, Zfp608, Ttyh3, Mt1, Ubc, Ets2, Vezf1, Epc2,
Olfml2b, Gdpd1, Mxra7, Mylip, Abhd4, Ddi2, Appl2, Sik1, Nr3c2, Pfkfb3, Chka, Zfand5, Cbfa2t2, Bmper, Slc38a7, Igfbp5, Gas1, Nedd9, Scarf2, Tcf4, Tmem64, Pdk4, Hsd17b11, Neu1, Washc1,
Mrc2, Pnrc1, Bach1, Zkscan1, Zfp799, Cpq, Col11a1, Rasa3, Ctsf, Lrig1, Slc7a2, Antxr1, Nmnat2, Dip2b, Dgkd, Fnip1, Irf2bpl, Dmp1, Mib1, Rbfox2, B3gnt9, Atg14, Mtss2, Csad, Pcdhga6

Down-regulated or lower (250):
2200002D01Rik, 2810025M15Rik, 4930579G24Rik, Acsl1, Aldoa, Amd1, Anapc15, Anln, Anxa2, Anxa3, Arhgap11a, Dok1, Asf1b, Asns, Aspm, Atf5, Atp10a, Aurka, Aurkb, Bard1, Bcat1, Bdnf, Birc5, Bmp4, Brca1,
Brip1, Bub1, Cars1, Cavin2, Ccna2, Ccnb1, Ccnb2, Ccnd1, Ccne1, Ccne2, Ccnf, Cdc20, Cdc45, Cdc6, Cdca2, Cdca3, Cdca5, Cdca7l, Cdk1, Cdkn3, Cenpa, Cenpe, Cenph, Cenpi, Cenpn,
Cep55, Chac1, Chek1, Chst1, Chtf18, Ckap2, Ckap2l, Cks2, Cmc2, Col2a1, Cpox, Ctps1, Dbf4, Dbi, Dck, Ddias, Ddx39a, Dglucy, Dhcr24, Cit, Dhfr, Diaph3, Dkc1, Dtl, Dtwd1,
E2f7, E2f8, Ect2, Efnb2, Ehd1, Eif4a-ps4, Eif4ebp1, Ercc6l, Ereg, Etv5, Exo1, Fads3, Fam111a, Fam162a, Fam177a2, Fancb, Fancd2, Fanci, Far1, Farsb, Fbxo5, Fdps, Fen1, Fignl1, Fosl1,
Foxm1, G6pdx, Gars1, Gas2l3, Gclm, Gen1, Gm5537, Gpr35, Gpr39, Grwd1, Gsdme, Gtse1, H2ax, H2az1, Haspin, Hells, Hmmr, Hsd17b7, Hsp90aa1, Htra2, Iars1, Id1, Idi1, Incenp, Kars1,
Kif11, Kif20a, Kif22, Kif23, Kif2c, Kifc1, Kifc5b, Knstrn, Kntc1, Krt80, Lbr, Ldha, Lsm2, Mad2l1, Mars2, Mastl, Mcm2, Mcm3, Mcm4, Mcm5, Me2, Msmo1, Mtfr2, Mthfd2, Mvk,
Nap1l1, Ncapd2, Ncapg, Nde1, Nek2, Nuf2, Orc6, Osbpl3, Pals2, Parpbp, Pask, Pbk, Pck2, Pclaf, Pdzd11, Pfkfb4, Pgam1, Pgam1-ps2, Pgk1, Pgp, Pimreg, Pkia, Plaur, Plk1, Plk4,
Pmf1, Polh, Polr2l, Ppa1, Prc1, Prpf31, Prr11, Psat1, Psph, Pttg1, Pycr2, Rab32, Rad18, Rad51ap1, Ran, Ranbp1, Rassf3, Rbpj-ps3, Rfc2, Rnd1, Rps2, Rras2, Rrm1, Rrm2, Ruvbl2,
S100a11, S100a6, Sack1d, Sbsn, Selenoh, Serpinb9b, Sgk1, Sgo1, Shcbp1, Shmt2, Ska3, Slc19a2, Snrpf, Spc25, Spdl1, Spidr, Srm, Steap1, Suv39h2, Tacc3, Me1, Tcf19, Tfdp1, Tfrc, Ticrr,
Timm8a1, Tipin, Tk1, Tmem97, Tmpo, Topbp1, Tpi1, Tpx2, Trim59, Ttf2, Ttll7, Tuba1b, Tubb4b, Tubb5, Tubb6, Ube2c, Ube2s, Ube2t, Ugdh, Uhrf1, Umps, Usp50, Rad51, Zgrf1, Zwilch
